# CPC006 HCC515 6H-BRD-K25737009-40.0

Organism: Homo sapiens
Source: Enrichr library LINCS L1000 Chem Pert
Set type: genes differentially expressed after treatment with a drug or compound
Resource: https://clue.io/

Up-regulated or higher (136):
EMC7, HSP90B1, RAP1GAP, AP2S1, DBH, MNAT1, MAIP1, ANP32A, SNAPC3, RPL18, SIKE1, FERRY3, SLC38A6, EPHA3, CLDN7, RAC2, HLF, COL8A2, GLP2R, KIF5C, CES2, FOXRED2, CTBP1, CCDC86, BMP15,
FGD1, SLC30A10, UBQLN2, PXMP2, HNRNPAB, SYK, CD80, SLC22A1, ATXN10, COPS7A, KLHL21, CA14, C5, BCL2, EDA2R, ASMT, DLEC1, IGHM, HYAL4, B4GALT4, FOXC2, TRIM13, HNF4G, DICER1, RFX1,
ATP2C1, ARHGEF3, IKZF1, PODXL, LOXL3, DNAJB1, CDH3, ADH5, AAGAB, DGCR11, SSTR3, C2CD5, ZNF586, FBXL12, NQO2, RBM15B, ARHGAP28, ALG8, MIR9-1HG, FAM149B1, CLN8, CERS4, MCM3, ITGA7, ASRGL1,
FAIM, ADCY2, ATXN2L, DCAF10, SLC3A2, JUN, CROCC, ALDH18A1, EIF4E, PPARG, PLXNA1, CHM, SOX11, TCERG1, ATP1A1, CEP72, RNASEH2A, APOE, HSD17B11, AQP1, SIRT3, FDFT1, ARHGAP35, CEP83, ABCA5,
CD244, CTSS, CWC25, EN1, ZC3H7B, UBE2C, ATP2B1, ACTG1, DMWD, RFPL2, NPC1, RIMS2, DGAT1, ABCA6, GABRA3, ARID5B, SLC27A3, AKR1B1, UTP14A, DHRS7, CEP76, ATG10, HSPH1, MPZL1, CCL25,
DAP, PHKB, CLEC4M, YJU2, PTK2B, ABHD4, EZH1, HOMER2, PLXDC1, PLXNB1, COLQ

Down-regulated or lower (63):
SGF29, EMX1, COPZ1, LSR, CLN3, KNOP1, CCND2, EGFR, FGFR3, ALOX5, HMGN5, COPB2, HUS1, ERBB3, DNPH1, TUBB6, GPLD1, CRK, CASKIN2, ISL1, DUSP7, B3GALT1, DPYSL4, BMAL1, KRT5,
EHD2, CEBPB, LIG3, ABCE1, ADAM17, IKBKE, APOA1, HAT1, KIFBP, TOX4, ZNF821, AMDHD2, FXYD3, ARF4, EYA2, DPY19L2P2, PTK2, STAT5B, IFT122, ADCK2, ETF1, TEAD3, GNG5, PUF60, CRISP3,
AOAH, WASHC3, PPWD1, TBC1D16, KCNK15, CRB1, LDAH, POP4, CDC16, RPL39L, AKTIP, ASGR1, ABHD2
